# Establishes Dominant Rmst Firre GSE89957 2

Organism: Homo sapiens
Source: Enrichr library RNAseq Automatic GEO Signatures Human
Set type: genes differentially expressed between conditions of a GEO RNA-seq study

Up-regulated or higher (250):
RXRA, SFRP1, PON2, DARS1, PTPRK, AMOT, GCA, ITGB1, HES1, LTBP1, CLIC4, CNTN4, LRATD1, RPS14, MAN2B1, CDCA7L, POLR2G, PTMA, IL17D, MIMS2, PRSS35, RNF141, PRKD3, SLC9A9, SH3BGRL,
HEPH, WNT2B, CASP7, ATP6V1B1, EIF3F, CALD1, NNMT, PDAP1, AC012314.1, COL11A1, MRPL30, GAB1, DDX47, ITGA6, BTF3, AC012314.6, TMEM258, CHCHD7, PDGFD, AIF1L, SEMA3D, AC012314.3, PPIB, C1orf21, COL4A2,
TBC1D5, FERMT2, SMIM7, ESD, RAP2B, RAI14, NTAQ1, IMMP1L, MICU1, INPPL1, RFC1, AIG1, HMGN3, HAUS4, PTGFRN, TRIM6, SEPTIN8, SLC15A2, GNPNAT1, SVIL, SEL1L, PDRG1, RPL23A, AC012314.4, RBIS,
TGIF2, DRG2, XBP1, NUP43, CRTAC1, PSAT1, IGSF3, SCP2, TBC1D14, MAP7D3, SEM1, RHOBTB3, BFAR, CD99, NUDT4, PLPP3, HADH, PIGN, HSP90B1, LRRC17, PARD3, GAPDH, AC012314.5, H4C5, OS9,
PRKCSH, RPL14, KCND2, PACSIN3, RPL10A, PALD1, HEBP2, PDIA3, QSOX1, TMEM248, EZR, AK2, RPL6, DCPS, DNAJC15, RPL36AL, CFDP1, AGA, CDH11, MRC2, BCAP29, GUCD1, GALNT7, SP1, TNFRSF19,
KCTD1, RFLNA, ADGRL2, KCTD20, LTA4H, NEDD1, MSN, SLC44A2, AC012314.2, CCND1, RELL1, FAM111A, PPP1R3C, APCDD1, MRPL24, TMEM43, RPL7A, AC011043.1, GSTM1, CANX, CRIM1, LEF1, JAM3, NSA2, CHMP3,
DBI, WDR83OS, EIF4H, PMPCB, PMEPA1, TMEM254, ORMDL3, DPYD, RPS6, POFUT1, MESD, LPAR1, MBTPS1, RBBP7, GPCPD1, DENND6A, RPL35A, RPL22, RBM3, VIM, MBD2, MDFI, PDE8B, NPM1, ATF6B,
FAP, EBAG9, ALDH3A2, RMDN1, ECI2, TNC, HDAC1, RPL7, AMFR, ERP44, FGFRL1, RPL19, CDK6, MUSTN1, RPS4X, ANGPTL1, CIRBP, SGCE, RPS25, RAB9A, HSD17B11, MYCL, ATP2B4, ERP29, NR2F1,
PGM2, CTNNA1, HMGB2, SSR2, CREG1, PTGIS, DDOST, OSTC, AC090094.1, RPL23, SPIDR, CYP2U1, ABI1, STX8, SPART, KIF20A, RBBP9, SOAT1, RPL23AP42, PAIP2B, ADIPOR2, PDIA6, SLC41A3, CD99L2, BICC1,
EIF2S3, ASPH, RPL3, FMR1, FECH, BLOC1S5, CUBN, PARD3B, HADHA, ATP11B, RDH10, RPL5, SNAPIN, DAG1, COL4A1, CENPW, DPY19L4, NFKB1, PGAP2, ZNF32, GOLIM4, BMPR1A, ZNF395, RP11-350D17.3, TSR2

Down-regulated or lower (250):
AAK1, ABCG1, AC006042.8, AC009014.3, AC009487.6, AC012066.1, AC026369.1, AC141586.5, ACHE, ANGPT2, ANKRD55, ANO4, AQP10, ARFGEF3, ARHGDIG, ATN1, ATP2C1, C12orf75, C20orf144, C2CD4A, C2CD4B, C6orf58, CACNA1B, CACNA1C, CALY,
CAMTA2, CAPN10, CARMIL2, CCDC160, CCDC40, CCDC88B, CDCA4P4, CDK5R2, CDR1, CFAP210, CFAP46, CH17-472G23.4, CHRNA7, CHST1, CIBAR2, CKMT1B, CLIP3, CMIP, COL7A1, CPA2, CSMD3, CTBP2P8, CTD-2540L5.9, CYP27B1, CYP4F30P,
DCAF4L1, DGKK, DMPK, DNAH10, DNAH2, DNAI1, DNHD1, DNM1, DNM1P47, DOT1L, DRC1, DSCAM, DSCAML1, DTX2P1, DUSP8, EME2, EPB41L1, FAM157A, FBXL16, FBXL18, FCRLB, FEZF1, FGF16, FGF17, FMN2,
FRMPD3, FUT6, GARIN5B, GCNA, GLUD1P3, GPR50, GRIK5, GRIN1, GUCY2F, HCN2, HDC, HECTD4, HERC2P3, HERC5, HIVEP2, HS3ST4, HSPA7, HTR2C, HYDIN, ICAM5, IDS, IGSF9B, IL1RAPL2, INPP5D, INPP5J,
IRS4, KCNC1, KCNH5, KCNMA1, KCTD13, KCTD8, KDM6B, KIF27, KIF4B, KLLN, KMT2B, KRT18P4, KRT8P33, KRT8P9, LENG8, LGI1, LIN28A, LINGO1, LMTK3, LRP2BP, LRRC9, LRRIQ4, MAPK8IP3, MAST1, MDGA1,
MGAM, MGAT5B, MGRN1, MLXIP, MMP24, MTRNR2L12, MTRNR2L13, MTRNR2L6, MTRNR2L8, MTUS2, NAV1, NDNF, NEK10, NOS2, NOVA2, NPAS4, NPHP4, NPIPB11, NPIPB5, NR4A2, NR5A1, NR6A1, NYAP2, OR2H2, P2RY8,
PABPC1L2A, PCDH1, PCDHA9, PCDHGB8P, PCDHGC4, PCLO, PCNX2, PDE4DIP, PDPK2P, PER1, PGM5P2, PIANP, PIK3AP1, PIP5KL1, PIWIL2, PLAC8L1, PLCL1, PNLDC1, POTEE, POTEI, PPFIA3, PRDM12, PRR36, PRRT2, PSD,
PTCHD1, PTGDR2, RAB3A, RAB6D, RABL2B, RASGRF1, RBM22P2, RGS2, RHOH, RIPOR1, RP11-106M3.2, RP11-206L10.2, RP11-259G18.2, RP11-266L9.3, RP11-274B21.4, RP11-287D1.3, RP11-29H23.5, RP11-325P15.2, RP11-365D9.1, RP11-368J22.2, RP11-456J20.1, RP11-520B13.8, RP11-574K11.31, RP11-57K17.1, RP11-616K22.1,
RP11-681L4.2, RP11-805L22.2, RP11-848G14.5, RP6-24A23.6, RPL23AP7, RPL23AP82, RPL36AP53, RPS20P33, RPSAP44, RSPH10B2, RTP5, SBK1, SCRT1, SERINC5, SLC26A3, SLC35G6, SLC43A2, SLC5A3, SLC5A4, SLC9B2, SMTNL1, SPATA18, SPDYE2, SRRM3, STAC,
STK31, STXBP1, SUMO4, SYN1, SYNGAP1, SYT5, TACC2, TACR3, TAS1R1, TEX9, TLL1, TLX2, TMEM150B, TREML4, TTBK1, TTLL9, TUBB4A, TUNAR, UBE2F-SCLY, UHRF2P1, UNC13A, VWA5B1, ZFHX2, ZNF213, ZNF80

Study: GSE89957
